# Human Treg Nacl Stimulation GSE119192 1

Organism: Homo sapiens
Source: Enrichr library RNAseq Automatic GEO Signatures Human
Set type: genes differentially expressed between conditions of a GEO RNA-seq study

Up-regulated or higher (250):
AAAS, AC004381.6, ACADS, ACOT7, ACTG2, ADAM15, ADORA2A, AGAP2, AGTRAP, AKAP5, ALDH1B1, ANG, AP3D1, APAF1, APOBEC3C, APOBEC3H, ARHGAP10, ARHGAP19, ARHGAP4, ARID5A, ASB2, ASPM, BAK1, BATF, BCAT2,
BCKDHA, BRCA1, BSG, C3AR1, CABLES2, CALR, CARHSP1, CASC3, CD4, CD7, CD79B, CDCA5, CDCA7, CDCA8, CDIP1, CDK20, CDK5RAP3, CDKN2A, CDT1, CEMIP2, CHID1, CHLSN, CHMP1A, CKAP5, CNP,
COX10, CRELD2, CSK, CSNK1D, CSTF2T, CWF19L1, DBNL, DDI2, DDX39B, DENND1C, DENND2D, DGAT2, DHX58, DICER1, DNAAF4, DNPEP, DUSP2, DUSP6, DYNC2I2, EEFSEC, EEPD1, EGR1, EHD4, ENDOD1, ERGIC3,
ERMP1, ETHE1, F5, FAAP100, FAF1, FAM184A, FAM78B, FANCE, FAR2, FERMT3, FLVCR2, FLYWCH1, FOSL2, GALNT4, GBF1, GDAP1, GLMP, GNAI2, GOLGA6L5P, GRK6, GRN, GTF3C1, GUSB, HACL2, HDHD5,
HEBP1, HJURP, HMBOX1, HMGN2, HMOX1, HSD3B7, HSH2D, HSPBP1, ICAM3, IGFBP3, IGKV3OR2-268, IL10, IL18BP, IL6R, IMPA2, INTS2, ISY1-RAB43, ITGB7, KAT2B, KCNN4, KCTD10, KIF22, KLC2, LAG3, LAS1L,
LGALS17A, LGMN, LIMK2, LMAN2L, LRRC59, LRRC70, MAGEH1, MAPKAPK3, MBOAT7, MECR, MED16, METRNL, METTL13, MINDY1, MIPEP, MKS1, MOGS, MTCL3, MTMR11, MYBL2, MYO5A, MZB1, NIPSNAP1, NKG7, NMT1,
NOTCH2, NR1H3, NUCB1, NUDT17, NUP188, NUP210, ODC1, ODF2, OGFOD3, OXCT1, P4HB, PAK3, PES1, PEX12, PFKP, PGS1, PIMREG, PITPNC1, PKMYT1, PLCXD2, PLIN3, PLK1, PLTP, PNPO, PPP1R3B,
PPP2R1A, PPY, PRKCZ, PTGES2, RANBP6, RBCK1, RCAN2, RIPK3, RNF185, RNF26, RP11-474G23.1, RPP25, RPSAP17, RRP9, RTTN, RUVBL2, SEMA4F, SENP3-EIF4A1, SFTPD, SHC1, SIGLEC12, SIRPG, SKA1, SLC1A1, SLC25A22,
SLC3A2, SLC43A1, SMARCC1, SNX9, SOCS3, SPAG5, SPHK1, SRF, STING1, STX1A, SUPT5H, SUSD6, SYCE2, TAGLN2, TBX21, TCIRG1, TEDC1, TEDC2, TENT5C, TKFC, TMEM107, TNFRSF11A, TNFRSF1A, TNFRSF1B, TNFRSF8,
TNIP3, TP53I13, TPD52L2, TPM4, TRIB3, TRPC4AP, TUBA1C, TUBB4B, TUT7, TYMP, UBAP2L, UBASH3B, UNC13D, USP36, VIM, VWA5A, ZAP70, ZBED1, ZDHHC12, ZG16B, ZKSCAN1, ZNF282, ZNF384, ZNF552, ZNRF1

Down-regulated or lower (250):
ZBTB8B, C9orf72, MYO3B, TRPM3, FAM241A, TCN1, ADAMTSL3, DAZL, PIP5K1B, HRG, SERINC5, TTC28, IL23R, RGPD2, COCH, AMN1, RP11-536C10.3, TM2D3, HHLA1, F2RL1, ITGA11, RP11-153M7.3, FAM221A, TRBV4-1, PDE11A,
FADS2, OTOA, S100A4, LIPC, AHI1, GPR174, NTRK3, FCN1, DNAH9, C18orf32, ORMDL1, TMEM106B, PCDHA4, C1orf56, HERC2P8, HLA-DQA1, STARD4, IL7R, OPRD1, PLA1A, STRADB, STK31, PMCH, MUC16, EXTL2,
ALDH2, UGGT2, TNPO1P1, RP11-111M22.2, TRBV6-5, ATP1B3, RGS16, ATP10B, NNAT, C4orf36, PLA2G12A, ARL4A, RP3-499B10.3, FGFR1OP2, RP5-1021I20.4, GNA11, EIF4EBP3, SPINK9, KLRG1, MAN1C1, ERBB3, ZNF563, SERPINB6, TRBV7-6, FAABTP,
TRIM44, FBXL3, ZC3H11D, GPR171, SCN1A, PPP1R36, TIFA, S1PR3, SFI1, FAM47E, RP11-705C15.2, HIF3A, TMEM45A, GALR1, PPP1R2P1, LARGE1, TRIO, CATSPERB, SLC50A1, NKIRAS1, PCDH9, CNKSR3, C3orf70, PRRG4, AMY2B,
NELL2, PPP2R3A, SLC5A3, ASNSD1, CCL20, ZNF19, ZNF827, RSRC2, TRAT1, XIRP1, TMEM147, HRH4, UPB1, FAM120C, DSEL, BRMS1L, CTD-2207O23.3, ZNF223, CEP70, MCOLN3, TMOD2, ZNF397, CCDC73, CYP2R1, ABCC9,
CSF2RA, SSTR2, DRAXIN, MORC4, KYNU, CYB5A, ZNF114, CCDC66, CLDN12, GPRASP2, TNNC2, MARVELD3, CTNNAL1, EMILIN2, SUSD1, ARMCX4, C10orf143, MRPS6, POPDC2, SLC25A34, OSBPL10, FBLN1, SCGB3A2, SLC38A2, PLEKHH2,
GRK4, NHSL2, PDE4C, CGRRF1, PRDM5, SEC61A2, OR8S1, MUC1, PTGR2, IPO5P1, TANK, LYG1, RPP21, EMP3, SLC27A1, NECAB1, LY75-CD302, QPCT, MUC3A, DGKG, MEFV, PRKD3, TNFSF14, RNF144A, RP11-47I22.4,
GTF2IP1, DNAJB9, CTDSPL, SMIM14, SPIRE2, ZNF532, PRXL2C, DNAH8, ALDH7A1, MBIP, TRMT11, AC009299.4, ZFAND1, ABRAXAS1, HACD1, LRRK1, LST1, DLEU1, C1GALT1C1, TMEM68, GLIPR1L2, ADGRE2, ZPBP2, PHLDA2, TMT1A,
CCDC30, SWT1, RP11-381O7.3, PRKRA, AC008132.13, ACSM2B, LTA, MAL, PRDX1, B4GALNT2, DBNDD2, WHAMMP3, H4C8, MYOT, LEAP2, GLA, MCOLN2, LIN28A, CALD1, RDH16, LCTL, ADAMTS4, ROCK1P1, ADGRE1, EML1,
UNC80, RPAP3, PGM5P2, ESRRG, CCDC122, HERC2P5, IFITM1, MORN3, TPD52L1, CNR2, TBC1D8B, SHLD3, TUBD1, PDE3B, SPRYD4, SPEG, ZSCAN16, FCRL5, PSTK, ARG2, RNASEK, MLLT11, ERBB2, CD9, CEP19

Study: GSE119192
